# EPX

Organism: Homo sapiens
Source: Harmonizome dataset LINCS L1000 CMAP CRISPR Knockout Consensus Signatures
Set type: gene perturbation
Association: gene-gene associations by differential expression of gene A following perturbation of gene B
Measurement: gene expression by L1000 assay

eosinophil peroxidase. This gene is a member of the peroxidase gene family and is expressed in eosinophils. The encoded precursor protein is processed into covalently attached heavy and light chains to form the mature enzyme, which functions as an oxidant. The enzyme is released at sites of parasitic infection or allergen stimulation to mediate lysis of protozoa or parasitic worms. The gene is found in a cluster of three peroxidase genes at chromosome 17q23. Mutations in this gene result in eosinophil peroxidase deficiency. [provided by RefSeq, Sep 2009] (NCBI Entrez Gene Database, 8288)

Increased expression (249):
TXNDC9 GPNMB CYP1B1 DEPTOR RBM47 GPR137B NPY1R PCP4 SLC30A1 CLPX STK26 SLC7A8 MET TACSTD2 CYFIP2 PDGFC TFPI2 CD40 COL4A3 CXCL14 MELK KCNJ15 PPP2R5E ZMYM2 PFDN4
PRKCI FGFR2 VCAM1 AGRN SEPTIN10 HMGN3 RNF6 TSPYL5 GLS CAPZA2 SLCO4C1 ABCC4 RAPGEF2 CPA3 EIF1AY HPGD SLC19A2 TMEM131 DUSP5 TSPO CXCL13 JCHAIN CDC42EP3 CSRP1 ITPRID2
PHACTR2 RIDA ADAM9 IFT25 KL PTPN3 ACSL1 IDO1 SC5D CDK8 EFR3A ORC4 PKP4 INHBA CXCL9 TIMM9 GBE1 LY96 UGCG NPTN PTER EOLA1 CCL19 MOB4 ACTC1
RBPMS MAD2L1 TPSAB1 TOB1 MICU2 COXFA4 GEM CITED2 SLC3A1 ZFAND6 TNNT1 RAP2A ACP5 MBNL1 AZF1 SUPV3L1 EMX2 GPC4 QPCT GAREM1 PRSS8 TPBG HSPB8 FARP1 EPS15
ARPP19 DHCR7 TMEM106B HMGCS1 NPC2 RIT1 CLDN3 LBH FAM3C CST7 DCPH1 FXYD2 TBC1D9 HOXC10 AGL HAT1 STARD7 CD58 SEMA3C NFATC3 PAX5 HMG20A WT1 HAUS3 GGH
C1D QPRT SMAD7 SLC35F2 CAMSAP2 RAPSN DNAJB6 HPN GREM1 SQLE PRPF40A NUP58 APOBEC3B PDCD10 ALCAM HBD LSM5 SLC17A3 STAG2 RFX5 ELF4 ORAI3 RPS27L PTP4A1 PLA1A
FLRT3 CCNG2 ZFAND1 ZBTB1 AP5M1 RNF111 MAP2K1 SALL1 PPM1A EBI3 IQCE HTATIP2 HSD17B6 TLE4 EOLA2 GRSF1 REV1 UBQLN2 KCNK1 PERP TRIP6 BRD4 RAB21 TPST2 ZNF12
OSBPL8 COL4A2 KYAT3 FOLR1 SLC1A1 H2BC5 RASA4 ZBTB18 COX7B WASF1 NDNF RDH14 LIPT1 DNASE1L1 KCNN3 PLXNB2 GNAL MITF NDC80 USP12P1 RNF115 CRYM METTL5 ACBD3 CCL2
TFB2M UNC50 SIK1 AQP1 ATP13A3 C2CD2 HSPH1 RAB2A TPD52L1 SNAP23 BHMT2 RAI14 PLEKHA5 DHCR24 ADIRF TNS1 ALDH8A1 NOTCH2 LAMA5 XCL1 RRAGD CCDC6 OSBPL9 SMC2 TBL1X
CORO1C TES TRIM8 CLIC5 HAVCR1 GPI SEC24B PCLO DLGAP5 KCNS3 MLLT11 GALNT1 HMGCS2 PAWR ABAT GET1 MSMO1 RNF11 CRISPLD2 CKS2 SERPING1 PHTF2 SETBP1 LRP2

Decreased expression (250):
PI3, FCGBP, CDC42, SERPINA3, ABLIM1, F3, OPHN1, PEG3, LCN2, ADM, PLA2G2A, SNAP25, GAP43, DNAJC7, FABP7, CXCL8, RARRES1, FAR2, KCTD12, SCD5, TSPAN8, SPARCL1, PDE4B, CKAP4, ARID4A,
CTNNB1, PITX1, HNRNPH1, MORC4, SERPINA5, ANXA2P2, TUBB2A, SERPINA1, PMM2, IQGAP2, STMN2, S100B, EEF1A2, DHRS3, ACTA2, GMDS, GALNT6, KLHDC8A, CLTB, ADAMTS5, CPNE1, IKBKE, STEAP1, PMP22, BAALC,
ALOX5AP, ADORA2B, LGALS13, SLC25A6, TIMP4, SERPINB6, PITX3, ZNF721, SLC25A37, ALDH1A3, DLST, HEBP2, PRPH, XPO7, SOX9, CD34, RPP40, SRPX2, MEX3D, PRSS3, CHI3L2, SEC61A1, LGALS4, VNN1, CD14,
SPINK1, CSRP3, MTUS1, GLTP, COG7, VPS35, ACTG2, C3, MSX1, MARCKS, PMP2, SCRG1, ROBO1, SRSF6, SRM, EPS8L3, H1-10, SLA, PXDN, MAB21L2, RELB, SERPINF1, SLC5A6, PFDN6, HOXA5,
S100A10, SRPX, PLEKHJ1, ITM2A, SLC12A2, PLBD1, PRMT1, MAP2K6, PLLP, LCP2, CST3, ATP9A, XIC, IL2RG, MACROH2A1, ATP10B, ZW10, PDAP1, LEFTY1, SERPINB1, ANXA2, RPS14P3, CDKN2C, MIA, PIM1,
PWP1, MEN1, RNH1, ODAM, PTPRN2, PLIN3, ABCA8, CAMK2N1, PRPS1, SLC35G2, TCF7, PSMA7, CYB5R2, DNAJB1, NOL3, DEPP1, RELN, ANG, ABCG2, CDC42SE1, CXCL5, HSP90B1, GFAP, RBM39, REG1A,
AP1S1, ALDH9A1, ARHGAP32, RIOX2, GATA6, APOC2, SRPRB, AFP, LAIR1, LGR5, CCT5, TNFSF4, MUC2, PAX6, LAMA4, R3HDM4, RAB6B, F2RL1, SNX17, PDPN, LMNB1, ABHD17A, IL1RAP, MARCHF3, APH1A,
CASP1, PLEKHB1, YWHAE, PRR11, OAZ1, ATP6V0E2, NDFIP1, SLPI, IFI27, LGALS3, PRSS21, CXADR, LCP1, AHCY, STK10, GATC, EDF1, VSIG4, SNCAIP, LYN, STAC, DDX11, CEACAM1, BTNL8, PDZD2,
LAMB3, TMC5, CHPT1, TRMT2B, BAX, SERPINB5, EMP1, CSF1, FERMT1, MGP, CNTN1, GUSBP3, GSTM3, IL17RB, PDIA3, VSNL1, S100A8, RFNG, ADGRE1, KLF2, THBS1, NPIPB3, CALB2, ZNF665, ACTB,
RALY, STMN4, CLCA1, GUCY2C, AHNAK, ARPC3, PDIA6, IFRD2, ACTL6A, SLC17A9, DYRK3, OAT, EFNA5, CRK, ERGIC3, U2AF1, MTMR11, SET, MRTO4, REG3A, KLF4, GFPT2, GPC3, NPM1, LTA4H

Link: https://ncbi.nlm.nih.gov/gene/8288
